# BRD-K47692589

Organism: Homo sapiens
Source: Harmonizome dataset LINCS L1000 CMAP Chemical Perturbation Consensus Signatures
Set type: small molecule perturbation
Association: gene-small molecule associations by differential expression of gene following small molecule perturbation
Measurement: gene expression by L1000 assay

Increased expression (6):
TRAPPC12, PSME1, MAP2K5, RPS4Y1, TSPAN8, HSPA12A

Decreased expression (12):
PGAM1, GAPDH, SMAD3, NAT2, XIC, OASL, IL2RA, MAMLD1, UBA52, KPNA1, SIM1, RPS2
